Organism: Homo sapiens
Source: PTMsigDB
Category: sites that change under a drug in P100 assays

Proteins with sites that go up (68):
- ABI1 (abl interactor 1): S183 up
- ADD3 (adducin 3): S681 up
- AHNAK (AHNAK nucleoprotein): S177 up
- APC (APC regulator of Wnt signaling pathway): T1438 up
- ARAF (A-Raf proto-oncogene, serine/threonine kinase): S269 up
- ARHGEF5 (Rho guanine nucleotide exchange factor 5): S11 up
- ATF2 (activating transcription factor 2): S112 up
- ATG9A (autophagy related 9A): S735 up
- AUTS2 (activator of transcription and developmental regulator AUTS2): S1233 up
- BCKDK (branched chain keto acid dehydrogenase kinase): S31 up
- C8orf33 (chromosome 8 open reading frame 33): T19 up
- CARHSP1 (calcium regulated heat stable protein 1): S30 up
- CDK1 (cyclin dependent kinase 1): Y15 up
- CDK2 (cyclin dependent kinase 2): Y15 up
- CDK3 (cyclin dependent kinase 3): Y15 up
- CFDP1 (chromatin remodeling protein CFDP1): S250 up
- CNOT12 (CCR4-NOT transcription complex subunit 12): S672 up
- CTR9 (CTR9 component of Paf1/RNA polymerase II complex): S970 up
- DSN1 (DSN1 component of MIS12 kinetochore complex): S58 up
- DTL (denticleless E3 ubiquitin protein ligase adapter): S697 up
- DYNC1I2 (dynein cytoplasmic 1 intermediate chain 2): S81 up
- ERRFI1 (ERBB receptor feedback inhibitor 1): S251 up
- FAM111A (FAM111 trypsin like peptidase A): S62 up
- GLI2 (GLI family zinc finger 2): S970 up
- GPATCH8 (G-patch domain containing 8): S1107 up
- GPS1 (G protein pathway suppressor 1): S474 up
- HACD3 (3-hydroxyacyl-CoA dehydratase 3): S114 up
- HIRIP3 (HIRA interacting protein 3): S530 up
- IGF2R (insulin like growth factor 2 receptor): S2484 up
- INTS10 (integrator complex subunit 10): S231 up
- IWS1 (interacts with SUPT6H, CTD assembly factor 1): S720 up
- LARP1 (La ribonucleoprotein 1, translational regulator): S548 up
- LDB1 (LIM domain binding 1): S302 up
- MAP4 (microtubule associated protein 4): S14 up
- MARCKS (myristoylated alanine rich protein kinase C substrate): S170 up
- MARK3 (microtubule affinity regulating kinase 3): S419 up
- MDC1 (mediator of DNA damage checkpoint 1): S168 up
- MPRIP (myosin phosphatase Rho interacting protein): T542 up
- MRTFB (myocardin related transcription factor B): S921 up
- NCOR2 (nuclear receptor corepressor 2): S67 up
- NOL7 (nucleolar protein 7): S133 up
- NUP35 (nucleoporin 35): T273 up
- PCM1 (pericentriolar material 1): S93 up
- PDCD11 (programmed cell death 11): S1360 up
- PIGK (phosphatidylinositol glycan anchor biosynthesis class K): S142 up
- PLEC (plectin): S4382 up
- PLEKHA5 (pleckstrin homology domain containing A5): S855 up
- PPP1CB (protein phosphatase 1 catalytic subunit beta): T316 up
- PUM1 (pumilio RNA binding family member 1): S209 up
- RBM10 (RNA binding motif protein 10): S718 up
- RBM15B (RNA binding motif protein 15B): S562 up
- SIPA1L1 (signal induced proliferation associated 1 like 1): S1127 up
- SIPA1L3 (signal induced proliferation associated 1 like 3): S100 up
- SMG7 (SMG7 nonsense mediated mRNA decay factor): S781 up
- STK10 (serine/threonine kinase 10): T952 up
- TIMELESS (timeless circadian regulator): S1087 up
- TLE1 (TLE family member 1, transcriptional corepressor): S286 up
- TOM1L2 (target of myb1 like 2 membrane trafficking protein): S479 up
- TOP2B (DNA topoisomerase II beta): S1581 up
- TRIM28 (tripartite motif containing 28): S473 up
- UBL7 (ubiquitin like 7): S230 up
- UMPS (uridine monophosphate synthetase): S214 up
- WASHC2A (WASH complex subunit 2A): S802 up
- WIZ (WIZ zinc finger): S1017 up
- ZCCHC24 (zinc finger CCHC-type containing 24): S65 up
- ZNF609 (zinc finger protein 609): S1313 up
- ZNF638 (zinc finger protein 638): S605 up
- ZNHIT6 (zinc finger HIT-type containing 6): S25 up

Proteins with sites that go down (54):
- AKIRIN2 (akirin 2): S21 down
- ALS2 (alsin Rho guanine nucleotide exchange factor ALS2): S1335 down
- ASAP1 (ArfGAP with SH3 domain, ankyrin repeat and PH domain 1): S1041 down
- ATAD2 (ATPase family AAA domain containing 2): S336 down
- BRD4 (bromodomain containing 4): S1051 down
- CCNT2 (cyclin T2): S480 down
- CDC42EP4 (CDC42 effector protein 4): S292 down
- CEP170 (centrosomal protein 170): S446 down
- CHAF1A (chromatin assembly factor 1 subunit A): S772 down
- CHD3 (chromodomain helicase DNA binding protein 3): S1601 down
- CSPP1 (centrosome and spindle pole associated protein 1): S459 down
- CTNND1 (catenin delta 1): S320 down
- CWC22 (CWC22 spliceosome associated protein): S829 down
- EIF3B (eukaryotic translation initiation factor 3 subunit B): S119 down
- EIF3F (eukaryotic translation initiation factor 3 subunit F): S258 down
- GNL3L (G protein nucleolar 3 like): S465 down
- HNRNPA2B1 (heterogeneous nuclear ribonucleoprotein A2/B1): S201 down
- HSP90AB1 (heat shock protein 90 alpha family class B member 1): S255 down
- ITGB4 (integrin subunit beta 4): S1518 down
- LIMA1 (LIM domain and actin binding 1): S15 down
- LMNA (lamin A/C): S282 down; S22 down
- LRRFIP2 (LRR binding FLII interacting protein 2): S328 down
- MACF1 (microtubule actin crosslinking factor 1): S1367 down
- MAP1A (microtubule associated protein 1A): S1600 down
- MARCKSL1 (MARCKS like 1): S36 down
- MICAL3 (microtubule associated monooxygenase, calponin and LIM domain containing 3): S1649 down
- MKI67 (marker of proliferation Ki-67): S357 down
- P12763: S320 down
- PCBP1 (poly(rC) binding protein 1): Y183 down
- PHF14 (PHD finger protein 14): S620 down
- PHF6 (PHD finger protein 6): S155 down
- PIMREG (PICALM interacting mitotic regulator): S129 down
- PKP3 (plakophilin 3): S95 down
- PRMT2IP (PRMT2 interacting protein): S586 down
- PRP4K (pre-mRNA processing factor kinase PRP4K): Y849 down
- RABGAP1 (RAB GTPase activating protein 1): S42 down
- RANBP1 (RAN binding protein 1): S60 down
- RPRD2 (regulation of nuclear pre-mRNA domain containing 2): S923 down
- RPS6 (ribosomal protein S6): S236 down
- RUNX1 (RUNX family transcription factor 1): S212 down
- SH3RF3 (SH3 domain containing ring finger 3): S381 down
- SIN3A (SIN3 transcription regulator family member A): S860 down
- SIPA1 (signal-induced proliferation-associated 1): S67 down
- SLAIN2 (SLAIN family member 2): S357 down
- SRGAP3 (SLIT-ROBO Rho GTPase activating protein 3): S874 down
- TMCC1 (transmembrane and coiled-coil domain family 1): S382 down
- TNS3 (tensin 3): T632 down
- UBAP2L (ubiquitin associated protein 2 like): S609 down
- UBTF (upstream binding transcription factor): S389 down
- USP20 (ubiquitin specific peptidase 20): S413 down
- USP24 (ubiquitin specific peptidase 24): S1141 down
- WASL (WASP like actin nucleation promoting factor): S430 down
- YRDC (yrdC N6-threonylcarbamoyltransferase domain containing): S60 down
- ZC3HC1 (zinc finger C3HC-type containing 1): S370 down

Proteins with sites that go both ways (3):
- MBD3 (methyl-CpG binding domain protein 3): S85 down; S56 up
- SRRM2 (serine/arginine repetitive matrix 2): S2581 down; S2702 up; T983 down; S876 down
- OSBPL3 (oxysterol binding protein like 3): S410 down; S16 up

Signature: OSI-027
